Organism: Homo sapiens
Source: Enrichr library LINCS L1000 Chem Pert
Set type: genes differentially expressed after treatment with a drug or compound
Resource: https://clue.io/

Up-regulated or higher (15):
- AIF1 (allograft inflammatory factor 1)
- ARHGAP19 (Rho GTPase activating protein 19)
- ATP2B1 (ATPase plasma membrane Ca2+ transporting 1)
- FCGR2C (Fc gamma receptor IIc (gene/pseudogene))
- HOXA10 (homeobox A10)
- ITCH (itchy E3 ubiquitin protein ligase)
- KCNK1 (potassium two pore domain channel subfamily K member 1)
- LPGAT1 (lysophosphatidylglycerol acyltransferase 1)
- MAN2B1 (mannosidase alpha class 2B member 1)
- MRPL19 (mitochondrial ribosomal protein L19)
- NFIB (nuclear factor I B)
- OGT (O-linked N-acetylglucosamine (GlcNAc) transferase)
- PDX1 (pancreatic and duodenal homeobox 1)
- PTPN6 (protein tyrosine phosphatase non-receptor type 6)
- SMNDC1 (survival motor neuron domain containing 1)

Down-regulated or lower (35):
ABCA5, ABCA6, ABHD5, ACSBG1, ADAM28, ADD3, ALDH4A1, ALPK3, ANKRD2, APBA1, APC2, APEH, ARPC2, ATXN7L1, BCKDK, BCL10, BLOC1S1, C2orf72, CASP6, CCL5, CEP68, CLU, COL4A3, EHD1, ENSA,
ERG, GNAS, GRM4, HESX1, IL1B, ITIH4, MIA2, NRP1, RRN3, YJU2

Gene set: CPC014 VCAP 6H-ei-148-10.0
